# haloperidol-1669

Organism: Homo sapiens
Source: Harmonizome dataset CMAP Signatures of Differentially Expressed Genes for Small Molecules
Set type: small molecule perturbation
Association: gene-small molecule associations by differential expression of gene following small molecule perturbation
Measurement: gene expression by microarray

Increased expression (100):
AK1, ALDH1B1, ALS2CL, ANKRD26, ARAP1, ARHGEF2, ARTN, ATG2A, B3GALT4, BLVRA, C14orf93, CAVIN1, CCDC85C, CCKAR, CIDEB, CLIP4, CORT, CPT1A, CREB1, DDIT3, DHX34, DMTN, DNMT3A, DNPEP, DTNA,
EGFR, ELOB, FBXW11, FGFR1, FILIP1L, FOSL1, FOSL2, GSTCD, H2BC14, H4C3, HADHA, HERC6, HFE, HLA-DQB1, HLA-F, HOXC8, IL4R, INPP4A, IPO8, IRF2BP1, LARP4B, LRRC14, METTL5, MINK1, MTA2,
MZF1, NEK2, NFIB, NRP2, OR7E156P, PCDHB3, PCOTH, PDE12, PDE4DIP, PDLIM7, PHTF2, PIM2, PIP4K2C, PLEKHM2, POMT2, POU2F2, PRLR, PSD4, PTDSS2, RABIF, RBMS2, RETREG1, RGS17, RNF122, RNF6,
RPL7, SAFB, SDC3, SERPINA5, SMG7, SNAP23, SRPRA, STARD5, TESC, TLR5, TMEM259, TMOD1, TOX4, TUBGCP3, TWF1, UGGT2, VGF, VPS33A, WDR25, ZCCHC24, ZER1, ZFP64, ZFPL1, ZNF34, ZNF419

Decreased expression (100):
- ABHD3 (abhydrolase domain containing 3, phospholipase)
- ACAD10 (acyl-CoA dehydrogenase family member 10)
- ADCY6 (adenylate cyclase 6)
- ASH1L (ASH1 like histone lysine methyltransferase)
- BAG4 (BAG cochaperone 4)
- BCL2L2 (BCL2 like 2)
- CBR4 (carbonyl reductase 4)
- CBX7 (chromobox 7)
- CCDC9 (coiled-coil domain containing 9)
- CCT6B (chaperonin containing TCP1 subunit 6B)
- CDC73 (cell division cycle 73)
- CDKL3 (cyclin dependent kinase like 3)
- CEP72 (centrosomal protein 72)
- CORO2A (coronin 2A)
- CWC25 (CWC25 spliceosome associated protein)
- EIF5A2 (eukaryotic translation initiation factor 5A2)
- ELOVL4 (ELOVL fatty acid elongase 4)
- ENO2 (enolase 2)
- ENTPD5 (ectonucleoside triphosphate diphosphohydrolase 5)
- ENTPD6 (ectonucleoside triphosphate diphosphohydrolase 6)
- FBXO22 (F-box protein 22)
- FKBP10 (FKBP prolyl isomerase 10)
- FLJ22184
- FOXJ2 (forkhead box J2)
- FRAT1 (FRAT regulator of Wnt signaling pathway 1)
- FUT1 (fucosyltransferase 1 (H blood group))
- GALNT11 (polypeptide N-acetylgalactosaminyltransferase 11)
- GALNT14 (polypeptide N-acetylgalactosaminyltransferase 14)
- GUSBP3 (GUSB pseudogene 3)
- ITGA2 (integrin subunit alpha 2)
- ITPKB (inositol-trisphosphate 3-kinase B)
- KDM5C (lysine demethylase 5C)
- KLHL21 (kelch like family member 21)
- KREMEN2 (kringle containing transmembrane protein 2)
- LHPP (phospholysine phosphohistidine inorganic pyrophosphate phosphatase)
- LMNB1 (lamin B1)
- MANBA (mannosidase beta)
- MAP3K6 (mitogen-activated protein kinase kinase kinase 6)
- MATCAP2 (microtubule associated tyrosine carboxypeptidase 2)
- METTL4 (methyltransferase 4, N6-adenosine)
- MFSD11 (major facilitator superfamily domain containing 11)
- MICALL2 (MICAL like 2)
- MYO1D (myosin ID)
- NAP1L2 (nucleosome assembly protein 1 like 2)
- NDRG1 (N-myc downstream regulated 1)
- NDST2 (N-deacetylase and N-sulfotransferase 2)
- NDUFAF7 (NADH:ubiquinone oxidoreductase complex assembly factor 7)
- NR2C2 (nuclear receptor subfamily 2 group C member 2)
- OGDH (oxoglutarate dehydrogenase)
- OTUB2 (OTU deubiquitinase, ubiquitin aldehyde binding 2)
- PARG (poly(ADP-ribose) glycohydrolase)
- PARP16 (poly(ADP-ribose) polymerase family member 16)
- PCNX4 (pecanex 4)
- PCSK7 (proprotein convertase subtilisin/kexin type 7)
- PEX26 (peroxisomal biogenesis factor 26)
- PFKFB3 (6-phosphofructo-2-kinase/fructose-2,6-biphosphatase 3)
- PLEKHG6 (pleckstrin homology and RhoGEF domain containing G6)
- PMCH (pro-melanin concentrating hormone)
- PPIP5K1 (diphosphoinositol pentakisphosphate kinase 1)
- PRICKLE3 (prickle planar cell polarity protein 3)
- PRPH (peripherin)
- PRRG1 (proline rich and Gla domain 1)
- PYGB (glycogen phosphorylase B)
- RAB11FIP5 (RAB11 family interacting protein 5)
- RABL3 (RAB, member of RAS oncogene family like 3)
- RARS1 (arginyl-tRNA synthetase 1)
- RFTN1 (raftlin, lipid raft linker 1)
- RNASEL (ribonuclease L)
- RNPEPL1 (arginyl aminopeptidase like 1)
- RWDD2A (RWD domain containing 2A)
- SETD1B (SET domain containing 1B, histone lysine methyltransferase)
- SH3BGR (SH3 domain binding glutamate rich protein)
- SHPK (sedoheptulokinase)
- SLC35F5 (solute carrier family 35 member F5)
- SLC6A14 (solute carrier family 6 member 14)
- SLC9A1 (solute carrier family 9 member A1)
- SOBP (sine oculis binding protein homolog)
- SOX12 (SRY-box transcription factor 12)
- SREBF1 (sterol regulatory element binding transcription factor 1)
- SYCP2 (synaptonemal complex protein 2)
- TBC1D17 (TBC1 domain family member 17)
- THRAP3 (thyroid hormone receptor associated protein 3)
- TMEM120B (transmembrane protein 120B)
- TMEM183A (transmembrane protein 183A)
- TRMT1L (tRNA methyltransferase 1L)
- TSPYL2 (TSPY like 2)
- TTC31 (tetratricopeptide repeat domain 31)
- TUT1 (terminal uridylyl transferase 1, U6 snRNA-specific)
- USP18 (ubiquitin specific peptidase 18)
- VASP (vasodilator stimulated phosphoprotein)
- VPS4B (vacuolar protein sorting 4 homolog B)
- WASF1 (WASP family member 1)
- WDCP (WD repeat and coiled coil containing)
- WDR11 (WD repeat domain 11)
- WDR91 (WD repeat domain 91)
- XAB2 (XPA binding protein 2)
- ZKSCAN3 (zinc finger with KRAB and SCAN domains 3)
- ZNF250 (zinc finger protein 250)
- ZNF571 (zinc finger protein 571)
- ZNF573 (zinc finger protein 573)
